Organism: Homo sapiens
Source: Harmonizome dataset GEO Signatures of Differentially Expressed Genes for Transcription Factor Perturbations
Set type: transcription factor perturbation
Association: gene-transcription factor associations by differential expression of gene following perturbation of transcription factor
Measurement: gene expression by microarray

Increased expression (771):
OR1C1, CATSPERD, PEX2, TESMIN, TBX4, MYT1L, FEZF2, ISM1, ANKRD19P, SFTPC, LSMEM1, SERP2, TRBV24-1, TGFBR3, RASD1, LVRN, FREM2, SLMAP, ANK3, SAMD8, NUP62, EXOC3L4, SOX6, TMEM100, LOC286272,
TMPRSS4, FAM204A, DUSP23, ATP5MG, FUT9, CLEC7A, ALDH1L2, CFDP1, RPL15, ERG, ATRNL1, PPP2R5B, DYDC2, EXD2, TRAM1, SIAE, PARD3B, HCCS, RPL13, MAPDA, SACK1H, MMRN2, LAMC1, RBM4, TPSAB1,
PICALM, PTH2R, ZNF271P, HEPACAM2, FGFR1, NTRK2, SRCIN1, NECTIN3, TSEN34, CALD1, ANKRD40CL, ORAI1, PLEKHA8, PTPN4, LOC388692, NPAS2, CAPN9, CCDC170, LOC100287290, LPP, MAP4K4, SLC19A4P, GRIK3, SORBS1, TBC1D7,
GRIA4, ZMIZ2, GAPDH, STARD6, PEX5L, TTC17, PRSS16, IHH, TESK2, VWF, OTOS, RAB3B, PCBD2, MTFR2, ADCY1, IFNA4, PODXL2, FADS3, DENND11, PLCXD3, RALGPS1, GIMAP5, LMF2, PCYT2, ITCH,
SEMA4C, LOC100268168, DAD1, SYBU, GAS2, LOC100505555, GNL1, TMEM86B, ZNHIT2, PRR15L, PNP, DENND4C, CRLS1, IL6R, MYO1A, CALM3, SPAG9, GINM1, PSMB3, EIF3H, ORMDL2, EIF3L, MAGIX, LEPROTL1, TAGLN2,
PLOD3, DACT2, THRB, GLRB, PRKCQ, APLP2, BZW1, LOC100505978, S100A10, FOXK1, KPNA3, TPRG1L, CNIH4, CDKN2A, DPP4, LOC389834, G6PD, PODXL, SUPT7L, RPL36A, TCF3, ZC2HC1B, MALRD1, KCNN4, MAPK15,
SRP14, ARHGEF9, AMFR, TMEM47, TGIF2LY, GMCL2, LHX2, ARL4C, TCF4, CDC42EP2, DAB2, DIPK1A, SLC30A1, TBC1D3F, SCAMP3, NQO2, SOCS2, COL12A1, LPCAT2, LYPD4, MARCHF1, SPOPL, SIGLEC7, LOC100288893, CD9,
EPHB2, FAM162A, SLC6A2, PITX1, PDGFRA, CLRN3, FAM135A, UBE2D2, LTBP4, EIF4G2, LAMP2, IGHV4-31, ZNF688, TOB1, ARHGAP29, ADAMTS17, AKIP1, TSPAN8, LHX1, WDR49, FARSA, TSPAN12, FECH, SMNP, CNNM4,
SHROOM1, PEX3, FGFR2, SNTB2, CNTN4, JMJD1C, XDH, KRT18, RREB1, DNAJC22, ANXA13, ATP6V0E2, SLC30A8, GLIS1, SNORD50B, MYH11, OAZ1, SEPTIN2, ABHD6, ZNF546, TECR, GRIA3, LUZP6, MIB2, TSHZ2,
CACNA1B, KREMEN1, SOX4, COG1, IGFBP6, HOXC6, BCL2L14, MSX2, CASP9, DDI1, ETHE1, RNF4, RPRD1A, WASF1, EIF3C, BEX1, CYLC1, ACTN1, SEC61B, SCAF4, ARHGEF12, CBX6, SNX5, ZFYVE21, DNAJB4,
NCAPD2, BTG3, RPA1, LMF1, FARP1, TMEM63B, GPX5, EHD1, CBFB, DNAJC27, KLK3, KGD4, LRTM3, CLPP, USP6, BLCAP, ELOC, SAFB2, ADD3, ADAM9, NAA40, TOX3, RIPOR1, SLC2A3, MDH1,
IRF1, TPD52L1, ZFAND1, KRAS, LONRF2, PLGLB2, REG4, RPS28, PTP4A1, PEA15, CDK17, PHGR1, CX3CL1, DPYSL3, ADORA1, BCO1, OLFM2, FBXL17, AZIN1, TLN1, BTD, GOLGB1, PREX1, RPLP2, OSTM1,
ARPC1B, CTPS1, MPC1, EIF5, CACNA1E, PFKFB3, TLR3, IGFL2, S100A9, PWWP2A, TBC1D22B, WSB2, FKBP1A, LOC100505564, NODAL, GGCX, ZNF502, SH2B3, GSTP1, IPO7, ICA1, TULP3, KRT78, LINC00320, CCDC106,
IL15, CEP70, CNOT3, NAA60, CCNA2, DNAJC15, CXADR, FOXO1, PRPF40A, ABAT, FKBP2, MRO, PPP1R35, DPM2, AMZ1, TAS2R5, ELOA, KNOP1, PSMA2, CLCA2, DDC, UBE2O, AIMP1, POLR3H, PHKA1,
ADAM19, ZNF765, NOL3, ZNF518B, CDC27, ANLN, SKIL, COASY, SLC39A4, HAGLR, FBXW4P1, TBC1D4, ACP6, CTNNAL1, IL2RG, MRGBP, TLCD5, TG, NR2C1, ZFAND2B, FLRT3, CD44, IGFBP7, TMED10, CDH11,
AFG2B, DBI, MICA, PI3, PPP2R2C, PPP3CA, ATG2B, OSBPL3, TTC3, SMAP2, FBN3, CCDC61, ZNF224, SDF2, CCND2, UBA7, CTDSPL, HSPG2, ACTB, PCDH9, TIFAB, ADGRL1, GNA12, DPYSL5, CNN3,
PELI2, CMPK1, TIMM23, MYLIP, GDI1, PSD4, ATM, CIB1, ZNF350, AURKA, LARGE1, TXNL4B, LOC100533712, DDIT4, HPCAL1, FNIP2, NET1, ACSS3, SMIM13, SLC35B3, ADCYAP1R1, ATG7, SNHG6, RAP1B, PCMTD2,
KLK13, PTP4A3, FSBP, EIF3E, TMTC2, TRIM66, PKDCC, TBC1D25, CELF2, PTPRU, ZNF384, SSTR2, RPL35A, ESR2, KMT5A, ABL1, HES2, VPS35, HTR7, NEDD8, SNORA68, SNHG5, KRT19, KCNE3, EPHA6,
GPS2, TBX19, LOC145783, FAM20A, NECTIN2, HABP4, TFDP2, FITM2, DYM, ARFGEF1, ADAM22, PET100, ESCO1, CRTAP, PPP1CC, LINC00582, HS6ST3, RASAL2, CENPN, EMP2, SLC35C1, FBXO34, MGC12916, STRN4, TANC2,
PRRT1, LIPH, NXPE4, CFL1, CRACDL, STBD1, ARNT2, ARHGAP8, IRF5, RABEP1, RPS6, YJEFN3, SLC35A5, DYNLT1, TUT4, DCTN3, KLF1, CYTIP, RERG, EEF2K, GET3, IFI30, TRIM42, PRADC1, MLEC,
ZFP28, HSD17B4, MMD, TAF9B, JTB, ARAF, ALDH1A1, NHERF1, CHRM3, BCAT2, LITAF, IKZF4, PRXL2A, SSTR5, PDLIM1, TNFSF14, LOC220077, SLAIN2, LRRN4, PANK4, SEPTIN9, ADAM8, NF1, WWC1, ENPP3,
PLAGL1, PHGDH, SF3B1, LOC284561, S100A11, BAIAP2L1, NUP50, NKAIN4, FERMT3, MXI1, KAZALD1, SEPSECS, SLF2, ZSCAN25, KNG1, SMS, RARA, H3C6, AHSG, XYLT2, U2SURP, CPD, CMTM4, CHI3L1, SBNO2,
PIGS, TMEM38B, MSI2, MGAT2, AQP3, THOC2, IGLC7, FLJ20518, PDZRN4, PSMB8, HMGCS2, MRPS12, DMD, GRB10, CDH24, TLR2, RSL24D1, DCAF10, TMEM9B, PIEZO2, MYO1D, MPP4, BAMBI, CYP2D6, TFF2,
PANX1, ZNF747, FBXL18, GPATCH2, FLJ25694, SULT1A1, TMEM242, NCR2, EPG5, XRCC6, F2, TUBB3, NOP53, FNBP4, ZNF44, ARHGEF1, NR5A2, PHKB, EPB41L5, CIDEC, CNTN5, SEC24C, KIAA1217, RFLNA, FZD6,
RPL22L1, ARAP1, DENND10, DCBLD2, HNF1B, TSPYL5, THOC1, PCDHB1, TBC1D1, TCL6, THSD4, PSME1, UBXN2A, SLC2A10, ABTB2, FAM47B, UGP2, EIF2S2, PDE4D, FKBP11, CREBBP, TEX41, FETUB, LCN10, REXO2,
INPP1, ARF6, SREK1, NCOR2, NUP42, EVA1B, IQSEC3, ANKRD42, ECHDC1, RNMT, TSPAN13, PDCD4, VPS16, SEC23B, FOXP2, PGBD4, NPNT, LUC7L3, AKAP14, PCDHB19P, MTRF1, ITGB5, LNP1, SLC16A7, PPIB,
MORF4L2, CD36, TOM1L2, GSPT1, IRX2, CLDN1, SLX1A, SPRR3, TELO2, PDE4C, MYRF, MAU2, SPEN, LINC00588, ENTPD4, SNRNP200, PADI2, LOC100507391, COX6B1, MYO5B, ATP13A2, PRDM8, FAM53A, SH3BGRL3, UXS1,
CFL2, ACOX1, PIGV, AMD1, SYAP1, NDNF, POLR1D, HEPH, STARD4, CCDC50, RHEB, TPR, CCDC18, DCP1A, CAPZB, SLC11A2, CHMP1A, ACVR2B, CEP68, FBXO10, VDR, RIMBP2, ADM, GOLGA2P5, ADAMTSL1,
CWC25, MOB3A, CRISPLD1, TXNIP, PRMT2, MRNIP, UBE3C, SPPL2B, CLK4, SYT17, RPS6KA5, GOLGA2, SLC35F6, MED28, IGBP1, LINC00313, FAM50A, PIGY, RGS6, KLHL18, BATF2, PSMG3, TES, ADAT2, TM6SF1,
PCDH17, WNT5A, VGLL1, LYPLA2, PIGC, TSPAN16, SLC37A1, PDLIM5, VPS52, ANKRD29, MED13, PIGB, DHRS7, MKX, ELP6, HOXB7, RAB18, SLC25A6, COA8, H2AC15, RFK, EFCAB14, RANBP6, ABTB1, DCUN1D3,
SNAP25, GOLIM4, MAP2K1, AP3B1, NDUFV2, DKFZP434F142, CSTL1, USP48, MTMR8, USP31, DAZ3, SCGN, CYB5R1, THAP9, RPS15, DUSP6, CEP128, ZNF671, UBR1, CLBA1, CTAGE1

Decreased expression (667):
ABCC6, MEGF10, MGC2889, IZUMO1, HMOX1, BMP7, UBE2B, TRPS1, GPR137C, WNK1, ZER1, AAMP, SHISA6, RCAN1, CACYBP, SLC29A1, DNAH2, PEG10, CSNK2A1, RALGAPA2, ANKRD20A4P, CLEC3A, ZSCAN30, CD300LG, TWF1,
CSTF2, OCR1, KCNJ16, C1orf87, C5orf63, ZNF782, PITPNM2, DPYSL2, OPTC, DRC1, AKR1A1, SP100, TTLL3, NIPAL1, DNAH8, NR2F2-AS1, PSMC3, DIP2A, CHPT1, SLC2A13, TAF1D, CCNJL, SDHAP3, FZD1, ANKRD20A8P,
BCL9, MLXIP, DUS2, UBR3, OGT, SYNRG, NFKBIZ, ABHD13, ZMYND10, GPAT2, TMEM51-AS1, KCNB2, ESD, WDR4, ONECUT2, YY1, ITPRIP, CIRBP, TMED5, LMO1, NDUFA11, ZNF767P, TFDP1, MFF, PLA2R1,
ZNRF2, SLC26A2, MCFD2, GPNMB, ZNF160, TMEM231, BAD, LAMA4, GATAD2A, RPL17, FAHD2B, DENND5B, SPACA6, RB1CC1, AKT2, PDGFA, TRRAP, CEP41, ANO1, HCAR1, DNAJB14, CRACR2B, CHRNA6, MAG, PRKAR2B,
ANKRA2, SLC7A2, CCSER2, KAT7, CACNB3, TIMM44, CDC42EP3, GCLM, UNC5B, GNA11, MTAP, NLK, ATF2, POLH, FBXO3, TAPT1, ZNF540, TMEM25, ASIC2, ZHX2, CTDSP2, ARHGAP1, PAG1, FZD8, WDR27,
UBE2C, GET1, FATE1, ELF4, OR14J1, ERC1, IGF2BP3, KIDINS220, CTC1, ACO1, GHRLOS, PSMB4, RNF41, CHCHD2, PIK3C2A, SNRPB2, GTSF1L, VIPR2, STARD7, LINC01620, IKBKB, PFDN1, PRSS23, LDLRAD4, TRAPPC1,
WDR89, LINC00518, ZNF250, HEMK1, SLC25A35, PRKD2, IPO5, CCNF, IRF9, KRTAP3-1, SMIM29, ARHGEF4, CMYA5, RPL3, LRFN1, FXYD3, SPRY4, PON2, FOXM1, SLC5A7, SPATA31G1, NSD1, RPL14P1, GMCL1, RPL37A,
PLPPR3, ABHD17A, CTSC, FTHL17, ASB2, GNB1, HYI, MBNL1, SPRING1, SLC2A4RG, RAP1A, PRMT2IP, PERP, ENTPD1, ZNF425, LAMA1, LOC100652999, PABPC1, OVOL2, NDUFA10, SIPA1L2, SLC45A4, SLC9D1, LMLN, PDS5B,
PLAA, UROS, WNT5B, B3GAT3, AKAP8L, PNLIP, UBL5, TOMM70, KCNIP3, MAP3K11, SH3GLB1, TMEM248, NTF4, USP51, GATA6, YLPM1, PPM1K, STMN2, SCYL1, FAM47C, NKD1, CDKL1, BET1L, SLCO1C1, SYNJ2,
ANTXR1, EPSTI1, TRAF5, NFIB, MAP1LC3A, UBE2L6, SSX3, GRAPL, NDRG1, MSRA, PSMB9, LIPJ, ZNF805, TRIP10, ADCY10P1, IFNGR2, CIAO1, GALT, ADCK5, TARDBPP1, PSMC2, MTA2, LMNB2, FOSL2, SPG21,
SLC9A2, NLRP4, RBM39, NUDT6, NEDD9, PPP2R5A, EPHA1, RAB12, OSBPL1A, PHKG2, AGO1, LOC100506125, SGK1, MAPRE3, GPHRA, NMT2, RBP1, GIMAP2, NSUN7, CHD9, TMEM167A, COPB2, RABIF, CAMLG, GIMAP8,
TRIP11, METTL15, MSRB1, SEC16B, CASC15, PRSS55, RABGAP1L, SUCLG1, PAPLN, DLG1, ANKRD11, PDE6B, PLA2G12B, MAP3K12, PLIN5, PIAS3, EEF1B2, NSDHL, ADAM3A, RBM15, MUC5B, PRPS1, DOLK, EEF2, LAYN,
ADTRP, RNPC3, CEP250, KITLG, PHACTR1, MBTD1, RBM14-RBM4, ZSCAN2, DFFA, ADGRV1, LINGO2, WSB1, MIR155HG, DENND4A, TGIF1, SLC16A11, ZNF280C, PAQR5, DUSP1, DTX2, OGFR, CPNE5, MTUS2, CUTA, LZTS2,
UBE2H, TYRO3P, DAPK1-IT1, MESD, HSBP1, DNAJC24, DNAI4, NOMO3, CYSLTR2, LIPA, RPS18, PLEKHB2, PHC3, RBM41, ADGB, RTF2, CTIF, THRSP, TM4SF5, MYL9, CERK, LOC731157, ZFP14, LOC338620, PPP1R2,
GALNT1, LOC374443, MARCHF8, IGK, ERP27, FZD4, PXMP4, GPATCH3, FTL, NBAS, ST8SIA1, PLN, ZNF703, AGA, KDELR3, TMEM139, ARFGEF3, PKD1, ZNF25, KIF5A, RS1, ACTR1B, B3GNT8, RPGR, ECE1,
SCLT1, ZNF295-AS1, SGCZ, IGF2, ADGRF3, CCDC39, GALNT6, STAM, ACAA1, AP2M1, PARP12, GOPC, TRIM36, OR5G1P, TMEM161B, FEZ2, HMGA1P4, HVCN1, OR3A3, SUSD3, ADRM1, SLC35B1, ERLIN2, RPL31, NSMCE4A,
TUBG1, CRIPAK, LCORL, FAM131C, CADM3, RBPMS, ARIH1, KDSR, LURAP1, ARHGAP27, IVD, LDLRAD3, CDK11A, EBF4, NAPEPLD, CHD6, AGPS, CCDC150, CLDN3, MISP, KCTD19, PIEZO1, EGLN2, SNHG16, SKP2,
RYBP, AIF1, IRF2, TMEM183A, GABPB1-IT1, KIAA0232, DCXR, P4HA1, ARHGAP17, KIZ, PPAN, FOLR1, PTPRM, TADA2A, RSBN1, BASP1, PRPS2, TBCB, PFKP, ETFB, INSIG1, PYHIN1, FDPSP2, COL5A2, TTLL7,
ANXA2, ACR, DNAJC1, NIBAN2, LINC00310, CCDC85B, SCN11A, ZNF22, SMAD1, LINGO3, AQP4, RPS2, MIPEPP3, HPGDS, TPP1, P4HB, SMARCA1, ITPRIPL2, DAPK3, GDE1, MIR214, CAV2, MGST2, GLUD1, GAS7,
CRB3, VPS36, CSTPP1, ADRB1, HHLA2, TUBA1B, PRR18, SYK, AARSD1, UCK1, KIF18B, ZNF800, ATP2A3, HEMGN, GPATCH2L, WLS, PITX2, LOC100506314, WBP4, TBC1D16, MYOF, CXCL16, OR2J3, VPS13A, ACTN2,
CD53, ACTR2, RPL13A, XPR1, IKBKE, KRT5, COPS6, UTRN, HIPK4, LOC283357, NAV2, CALCB, SLC71A2, MTHFD2, VANGL2, MAN2A1, SLC10A2, SRPX2, MYC, ASRGL1, TMEM161B-DT, TOMM34, TMEM147, JAK3, TMEM67,
ZMYM2, ZNHIT1, HDLBP, ANKS6, GBP1, CD2AP, VAPA, ATXN2, PDXK, CCND3, FGF14-AS2, RBMS2, CD80, DMRTB1, TYSND1, SDCBP, MFSD8, FXYD7, PHB2, LOC100533669, SPDL1, FBXO9, SELENOO, EPHX2, FGF13-AS1,
B4GALT1, BRDT, AACS, SH3GL1, DLEU7, BCAT1, PAPOLG, DYNLRB2, FAM9C, TEPSIN, MANF, SMIM1, PRR5, PAPOLB, SERTAD2, ITPR3, CCAR1, SALL4, SSPOP, TIMM17B, PRRX2, OTUB1, MOSPD2, PPP1R9B, SMG7,
LRRC8E, CD3G, CAMK2D, UTS2, BMPR2, C14orf132, KIRREL3, BANF1, FYRD1, NAALADL1, ASXL1, DELE1, PROK2, GK5, SERGEF, HS2ST1, TTC28, TNIK, ACKR3, TPT1-AS1, RAPH1, FAR2, TRAPPC2L, CD151, LRGUK,
USP22, AP2S1, GTF3C1, CALCOCO2, AFAP1L2, ANKRD65, CYP1B1, ZNF581, TUBB2A, RP2, MIEF1, EMC8, SYS1, PLA2G7, RAB5B, SMG1, PAFAH1B1, MMP28, SLC29A4, DRD2, ACSL1, PLS3, CD84, SARAF, RLIM,
FSTL3, TMEM245, FLJ11292, MAPRE2, HDAC10, BTNL2, OR10A3, LOC728743, LARP1B, GABRB2, CSNK1A1, TRIB1, ZNF879, PHLDB1, LRRC2-AS1, C3orf62, ZNRF1, NTS, SLC38A1, USP32, NMNAT3, HADH, SHLD2, DNAJC21, MAFK,
SYNGR2, MAD2L2, CDK2, KRT71, SHROOM3, CUL4B, NKTR, PFN1, PGAM1, AK1, BRD10, GLUL, MTFR1, DCTN1, MEG3, GSTA4, CNST

Gene list: cdx2_20696899_caco2_lof_human_gpl570_gse22572
Study: GSE22572
Link: http://www.ncbi.nlm.nih.gov/geo/query/acc.cgi?acc=GSE22572
